Aprepitant_Hs 766T
Homo sapiens, Harmonizome dataset Tahoe Therapeutics Tahoe 100M Perturbation Atlas

Aprepitant perturbation in Hs 766T cell line (Tahoe Therapeutics)

Set type: drug perturbation
Association: gene-drug perturbation associations by differential expression of gene following drug perturbation
Measurement: gene expression by RNA-seq

Increased expression (100):
- EFHD2 (EF-hand domain family member D2)
- ITCH (itchy E3 ubiquitin protein ligase)
- MYH9 (myosin heavy chain 9)
- KDM6A (lysine demethylase 6A)
- ARRDC3 (arrestin domain containing 3)
- PALM2AKAP2 (PALM2 and AKAP2 fusion)
- SQLE (squalene epoxidase)
- TIMP3 (TIMP metallopeptidase inhibitor 3)
- PICALM (phosphatidylinositol binding clathrin assembly protein)
- PLS3 (plastin 3)
- GRB10 (growth factor receptor bound protein 10)
- ABTB2 (ankyrin repeat and BTB domain containing 2)
- SCD (stearoyl-CoA desaturase)
- KRT17 (keratin 17)
- FLNB (filamin B)
- FNDC3B (fibronectin type III domain containing 3B)
- TRIO (trio Rho guanine nucleotide exchange factor)
- AKAP13 (A-kinase anchoring protein 13)
- MSN (moesin)
- NAV2 (neuron navigator 2)
- BNIP3L (BCL2 interacting protein 3 like)
- MEF2A (myocyte enhancer factor 2A)
- PGK1 (phosphoglycerate kinase 1)
- RNF19B (ring finger protein 19B)
- LAMC2 (laminin subunit gamma 2)
- PTMA (prothymosin alpha)
- B4GALT5 (beta-1,4-galactosyltransferase 5)
- APLP2 (amyloid beta precursor like protein 2)
- CD9 (CD9 molecule)
- HERC4 (HECT and RLD domain containing E3 ubiquitin protein ligase 4)
- CD59 (CD59 molecule (CD59 blood group))
- GOLGA4 (golgin A4)
- KCNMA1 (potassium calcium-activated channel subfamily M alpha 1)
- TNIP1 (TNFAIP3 interacting protein 1)
- MCL1 (MCL1 apoptosis regulator, BCL2 family member)
- HIVEP2 (HIVEP zinc finger 2)
- LMO7 (LIM domain 7)
- ERO1A (endoplasmic reticulum oxidoreductase 1 alpha)
- NCOR2 (nuclear receptor corepressor 2)
- NRIP1 (nuclear receptor interacting protein 1)
- CLU (clusterin)
- SOD2 (superoxide dismutase 2)
- SLC5A3 (solute carrier family 5 member 3)
- MINDY2 (MINDY lysine 48 deubiquitinase 2)
- LUZP1 (leucine zipper protein 1)
- DLGAP4 (DLG associated protein 4)
- UBA6 (ubiquitin like modifier activating enzyme 6)
- GNPDA1 (glucosamine-6-phosphate deaminase 1)
- PDLIM5 (PDZ and LIM domain 5)
- P4HA1 (prolyl 4-hydroxylase subunit alpha 1)
- ABI3BP (ABI family member 3 binding protein)
- EEF1A1 (eukaryotic translation elongation factor 1 alpha 1)
- PSD3 (pleckstrin and Sec7 domain containing 3)
- B2M (beta-2-microglobulin)
- PTPRJ (protein tyrosine phosphatase receptor type J)
- NAB1 (NGFI-A binding protein 1)
- ANKRD33B (ankyrin repeat domain 33B)
- ACSL3 (acyl-CoA synthetase long chain family member 3)
- SUCO (SUN domain containing ossification factor)
- NDRG1 (N-myc downstream regulated 1)
- PDK3 (pyruvate dehydrogenase kinase 3)
- KIAA1671 (KIAA1671)
- RPL21 (ribosomal protein L21)
- PTPN1 (protein tyrosine phosphatase non-receptor type 1)
- ALCAM (activated leukocyte cell adhesion molecule)
- TPT1 (tumor protein, translationally-controlled 1)
- FNIP1 (folliculin interacting protein 1)
- PFKFB2 (6-phosphofructo-2-kinase/fructose-2,6-biphosphatase 2)
- SPAG9 (sperm associated antigen 9)
- SEPTIN9 (septin 9)
- KMT2E (lysine methyltransferase 2E (inactive))
- PPP1R15A (protein phosphatase 1 regulatory subunit 15A)
- PLEC (plectin)
- ATP13A3 (ATPase 13A3)
- SRP54 (signal recognition particle 54)
- HSP90AB1 (heat shock protein 90 alpha family class B member 1)
- SMG1 (SMG1 nonsense mediated mRNA decay associated PI3K related kinase)
- FMNL2 (formin like 2)
- TPM3 (tropomyosin 3)
- ESYT2 (extended synaptotagmin 2)
- NR3C1 (nuclear receptor subfamily 3 group C member 1)
- SLK (STE20 like kinase)
- RNF145 (ring finger protein 145)
- RCOR1 (REST corepressor 1)
- OGT (O-linked N-acetylglucosamine (GlcNAc) transferase)
- CUL4B (cullin 4B)
- HERC3 (HECT and RLD domain containing E3 ubiquitin protein ligase 3)
- UBE2H (ubiquitin conjugating enzyme E2 H)
- ATP2B4 (ATPase plasma membrane Ca2+ transporting 4)
- HLA-A (major histocompatibility complex, class I, A)
- MEGF6 (multiple EGF like domains 6)
- ASAP2 (ArfGAP with SH3 domain, ankyrin repeat and PH domain 2)
- YOD1 (YOD1 deubiquitinase)
- FHIP1A (FHF complex subunit HOOK interacting protein 1A)
- ADAM9 (ADAM metallopeptidase domain 9)
- HNRNPA2B1 (heterogeneous nuclear ribonucleoprotein A2/B1)
- SPATS2 (spermatogenesis associated serine rich 2)
- PODXL (podocalyxin like)
- ACSS2 (acyl-CoA synthetase short chain family member 2)
- ADM (adrenomedullin)

Decreased expression (100):
- CD55 (CD55 molecule (Cromer blood group))
- IL1RAPL1 (interleukin 1 receptor accessory protein like 1)
- DPYD (dihydropyrimidine dehydrogenase)
- HSP90B1 (heat shock protein 90 beta family member 1)
- GAPDH (glyceraldehyde-3-phosphate dehydrogenase)
- FOXP1 (forkhead box P1)
- CAV1 (caveolin 1)
- EMP1 (epithelial membrane protein 1)
- MYOF (myoferlin)
- HSPA5 (heat shock protein family A (Hsp70) member 5)
- TMSB10 (thymosin beta 10)
- PRELID2 (PRELI domain containing 2)
- GNAS (GNAS complex locus)
- MBNL1 (muscleblind like splicing regulator 1)
- ANXA1 (annexin A1)
- LOC112694756 (uncharaterized LOC112694756)
- HSD17B2 (hydroxysteroid 17-beta dehydrogenase 2)
- HSPG2 (heparan sulfate proteoglycan 2)
- MORF4L2 (mortality factor 4 like 2)
- ASPH (aspartate beta-hydroxylase)
- EZR (ezrin)
- ARF1 (ARF GTPase 1)
- OSMR (oncostatin M receptor)
- CD44 (CD44 molecule (IN blood group))
- SMYD3 (SET and MYND domain containing 3)
- ACTN4 (actinin alpha 4)
- S100A10 (S100 calcium binding protein A10)
- RRBP1 (ribosome binding protein 1)
- PTPN13 (protein tyrosine phosphatase non-receptor type 13)
- YWHAB (tyrosine 3-monooxygenase/tryptophan 5-monooxygenase activation protein beta)
- RIN2 (Ras and Rab interactor 2)
- ARHGAP29 (Rho GTPase activating protein 29)
- MECOM (MDS1 and EVI1 complex locus)
- ITGBL1 (integrin subunit beta like 1)
- IGF2 (insulin like growth factor 2)
- PDE4D (phosphodiesterase 4D)
- CAVIN1 (caveolae associated protein 1)
- NRG1 (neuregulin 1)
- TXNRD1 (thioredoxin reductase 1)
- NEK7 (NIMA related kinase 7)
- POTEF (POTE ankyrin domain family member F)
- KLF5 (KLF transcription factor 5)
- CDC42BPA (CDC42 binding protein kinase alpha)
- ERC2 (ELKS/RAB6-interacting/CAST family member 2)
- DSTN (destrin, actin depolymerizing factor)
- ALDH3A1 (aldehyde dehydrogenase 3 family member A1)
- PLAT (plasminogen activator, tissue type)
- ARL6IP1 (ARL6 interacting reticulophagy regulator 1)
- HSPD1 (heat shock protein family D (Hsp60) member 1)
- ANXA2 (annexin A2)
- FSCN1 (fascin actin-bundling protein 1)
- IFITM3 (interferon induced transmembrane protein 3)
- SULF1 (sulfatase 1)
- DUSP4 (dual specificity phosphatase 4)
- EXOC6B (exocyst complex component 6B)
- EGR1 (early growth response 1)
- ANKRD28 (ankyrin repeat domain 28)
- SULF2 (sulfatase 2)
- KRT6A (keratin 6A)
- EPB41L1 (erythrocyte membrane protein band 4.1 like 1)
- CENPF (centromere protein F)
- LMAN1 (lectin, mannose binding 1)
- PARP4 (poly(ADP-ribose) polymerase family member 4)
- RPLP1 (ribosomal protein lateral stalk subunit P1)
- IER3 (immediate early response 3)
- CNTNAP3 (contactin associated protein family member 3)
- TOP2A (DNA topoisomerase II alpha)
- RACK1 (receptor for activated C kinase 1)
- ABL2 (ABL proto-oncogene 2, non-receptor tyrosine kinase)
- ACTG1 (actin gamma 1)
- PDGFB (platelet derived growth factor subunit B)
- HDLBP (high density lipoprotein binding protein)
- FUS (FUS DNA/RNA binding protein)
- NRCAM (neuronal cell adhesion molecule)
- NUCKS1 (nuclear casein kinase and cyclin dependent kinase substrate 1)
- EIF4G3 (eukaryotic translation initiation factor 4 gamma 3)
- NDE1 (nudE neurodevelopment protein 1)
- RPS24 (ribosomal protein S24)
- RIOK3 (RIO kinase 3)
- ARPC5 (actin related protein 2/3 complex subunit 5)
- FOXO1 (forkhead box O1)
- LMNA (lamin A/C)
- CRACDL (CRACD like)
- NFIA (nuclear factor I A)
- ITGA6 (integrin subunit alpha 6)
- TNS4 (tensin 4)
- MYO9A (myosin IXA)
- ITGB4 (integrin subunit beta 4)
- MBNL2 (muscleblind like splicing regulator 2)
- NHS (NHS actin remodeling regulator)
- HMGA2 (high mobility group AT-hook 2)
- ID1 (inhibitor of DNA binding 1)
- PARP14 (poly(ADP-ribose) polymerase family member 14)
- MKI67 (marker of proliferation Ki-67)
- AOPEP (aminopeptidase O (putative))
- RBM39 (RNA binding motif protein 39)
- METTL15 (methyltransferase 15, mitochondrial 12S rRNA N4-cytidine)
- GNAQ (G protein subunit alpha q)
- HM13 (histocompatibility minor 13)
- IFI16 (interferon gamma inducible protein 16)
